# GSK-256066

Organism: Homo sapiens
Source: Enrichr library LINCS L1000 Chem Pert Consensus Sigs
Set type: genes differentially expressed after treatment with a drug or compound
Resource: https://maayanlab.cloud/sigcom-lincs/#/Download

Up-regulated or higher (248):
ABCC3, ABCG1, ABHD6, ACACB, ACKR3, ACSL1, ADIRF, AEBP1, AGR2, AHSG, AKR1C1, AKR1C2, AKR1C3, AMIGO2, APOB, APOC1, APOD, APOE, APOH, AQP3, ARHGAP5, ASAH1, ASPN, ATP1B1, ATP2A3,
ATP5F1E, ATP5ME, ATP9A, BAHCC1, BEX1, BGN, BICC1, C1QA, C1QB, C3, C7, CADM1, CASD1, CD163, CD36, CD44, CDR2L, CFB, CFD, CHGB, CHN2, CLGN, CLU, CNPY3, COA3,
COL14A1, COL16A1, COL4A5, COMP, CP, CPA3, CPB1, CPE, CPS1, CREM, CRIP1, CRLF1, CTSF, CXCR4, CYBA, CYTL1, DEFB1, DLK1, DMAC2L, DNAJC12, DPT, DUSP4, EIF1AY, ELN, EMC7,
ENPP1, EPB41L4B, ESRP2, FA2H, FBLN1, FGA, FGB, FGG, FGL1, FKBP3, FOXA1, FOXK2, FRZB, FTH1, FUCA1, G3BP2, GAS1, GCNT3, GNA15, GNAI1, GNAS, GNE, GNG11, GNMT, GSTM3,
HAUS3, HBB, HGD, HLA-DMB, HLA-DRA, HLTF, HOXC10, HOXC6, HSD17B2, HSPB8, IGFBP1, IKZF1, IL1R1, INA, INPP5A, IRS1, ISYNA1, ITGAV, KCNE4, KCNK3, KCNS3, KDM5D, LAMA5, LAMB1, LBH,
LEPROTL1, LGALS3BP, LGR4, LPAR1, LPAR2, LRRC1, LRRC15, LUM, LY6E, LYZ, MAGED1, MAP7, MDK, MEIS1, METRN, MFAP4, MGAT2, MN1, MRPL12, MSLN, MT1F, MT1M, MT1X, MUC5AC, MUC5B,
MXRA5, MXRA7, MYLK, MYRF, NBEA, NFATC3, NFE2L2, NIT1, NME4, NMU, NNMT, NPY1R, NR0B1, NR2F6, NR4A2, OLFML3, PCSK6, PDCD4, PDE4D, PDGFC, PDGFRA, PDIA4, PEG10, PEG3, PGRMC2,
PHF20, PIK3R3, PILRB, PLCXD1, PLPP2, PON3, PROM1, PTGES, PTP4A1, PTPN13, PTS, RANBP6, RARRES2, RBP1, RGS1, RPA3, RRBP1, RUNX3, S100A4, S100A8, S100P, SAMSN1, SCGB2A1, SCUBE2, SEMA3F,
SERPINA5, SERPINA6, SEZ6L2, SGCE, SHLD2, SIK1, SLC16A6, SLC19A2, SLC25A13, SLC25A15, SLC30A1, SLC38A1, SLC75A1, SLCO4A1, SMPD1, SNCG, SPINK1, SST, STK39, SUPV3L1, SYCP2, SYT17, TBC1D16, TBL1X, TBX3,
TCIM, TECR, TENT4A, TF, TFAP2A, TFPI2, TGFB3, TGIF1, TIMP1, TM4SF4, TM7SF2, TMEM106B, TMEM45A, TOB1, TOX3, TPSAB1, TPSB2, TSPAN13, TTR, TXNDC9, UPK1B, WASHC4, WFS1

Down-regulated or lower (247):
FABP7, FGF1, CEBPG, RAB8B, CX3CR1, PDZK1IP1, NPM1, FOSL1, CIAO3, PHLDA1, RHOA, PGAM1, ANO3, TUBB2A, AP1S2, MARCKS, PIP5K1B, MAFB, CYP7A1, TAGLN2, LCP1, DMD, NDC1, LYST, BAX,
SFTPA2, CH25H, TARBP1, DPYSL2, YEATS2, EIF4B, LILRA2, ENC1, FAIM2, PODXL, OXTR, ASAP1, EFNB2, BCL11A, HSPB1, TBX2, PEA15, FERMT1, TNFRSF17, DGLUCY, HLA-B, NID1, TRIOBP, TRAF3IP2, LANCL2,
CRYBG1, CAPN2, TP53, CDH3, MME, PSMD3, PLPP3, SRR, LPP, TJP2, HERC6, SLC15A2, PPP2R2A, CALB1, FGR, CAPNS1, DEPP1, MYCL, FGF2, MAL, CAPN3, UPB1, MKI67, PRMT1, PLBD1,
FOXO3, VPS8, COX15, HLA-E, MSRA, BCAT1, PHLDA2, LMO4, KLF4, KCTD12, TACSTD2, BMP7, MYB, RNF167, ALDH1A2, TPI1, DOK5, WEE1, FGL2, OSBPL1A, PLEKHJ1, ENO1, HOPX, BPHL, SATB2,
ADRB2, GPC4, IRF1, TKT, GNA13, HIRA, JUN, APOBEC3A, SLC7A7, ATF4, DAZAP2, FRY, CAV1, HERPUD1, AZIN1, CLEC4A, NFE2L3, PKM, MMP12, SLC12A1, ARPC5, HSP90AA1, NRGN, PPP1R15A, EDNRB,
RELB, GABRA2, GPR88, CLDN8, ERAP2, STX3, ZNF106, CTSH, TXN, BATF3, DNAJB6, CREB1, BIN1, TLR4, AUTS2, RCBTB2, FAR2, RPS5, CLIC4, MICB, AHNAK, DIPK1A, OLFM4, RAD23B, P2RY13,
WASF2, PDLIM4, HMGA2, CHST2, NOD2, PLAT, S100A10, CUBN, APOBEC3B, TNFSF10, MCL1, SPATS2L, TNFRSF11B, KAT7, EMX2, EGR2, ACOX2, FLI1, PHACTR1, PLP1, VCL, LAMC2, GADD45B, NRN1, KCNJ15,
KLF7, SET, AK4, RBMS1, GBE1, TIAM1, OAZ1, AKT3, DUT, PTPRO, GRB10, BAG3, IGFBP2, PLS3, SMC1A, CX3CL1, HLA-F, MGAM, NMI, PTX3, CDC42EP3, SLC2A5, KLF6, LAMP3, NREP,
TARP, CRYL1, LTF, TREM1, LTA4H, GBP1, KIF14, CD200, DIAPH2, TUBB4B, ASPM, CST3, FBXL12, BBOX1, ZFP36L2, DDAH1, RUBCNL, PDGFA, CAPRIN2, AQP4, WIF1, FBN2, TUBB2B, ADORA2B, MYO5A,
LYN, COL9A3, FCN1, MCTP1, SLC7A11, ZFAND5, ADAM19, CLIC2, LSM7, SLC16A1, NDRG1, CREB5, BST1, BACH1, MEOX2, CD59, JAG1, NUCKS1, MED24, F3, AMACR, PSMB9
